Organism: Homo sapiens
Source: Enrichr library L1000 Kinase and GPCR Perturbations
Set type: genes differentially expressed after knockdown, knockout, mutation or overexpression of the named gene
Resource: https://clue.io/

Up-regulated or higher (300):
PRKG2, PCYT1B, ACIN1, MEGF6, LY9, GPC4, PCCB, DLX6, TP53AIP1, SLC38A6, PRKY, PDCD5, HTR2C, LOC145678, PRKN, ZNF268, HOXC8, RARB, NFX1, ELL2, ZNF137P, CPB2, ZNF668, RIOK2, MRPL19,
PLPPR4, ST3GAL5, MAL, DAXX, E2F5, GPT, SEMA3D, HRH2, GPR37, DEF8, FGF20, TNS1, UBTF, SEMA4A, WFDC2, CFAP410, ZNF696, PPARGC1A, CNOT3, SMAD5-AS1, ZSWIM1, PNPLA2, RAB2A, TCF12, TMEM40,
PHAF1, NABP1, NDST4, ADAMTS13, POSTN, ANP32A-IT1, ZNF787, TBX6, GCH1, TPRA1, APOL2, FZD3, TRIM15, KIF26B, TMT1A, CBX4, LAMTOR3, RIPPLY3, ECH1, FECH, SLC9A7, MAPK8IP1, NFIX, CHRNB4, CDKN2C,
DYNC2LI1, BRCA1, RIOK3, FCER1A, DMAC2, GNAT3, TRAPPC6A, CAMK2G, NECTIN3, WFDC1, ZNF750, TBC1D31, GATAD1, ORC5, CHMP4A, HEMK2, LECT2, BCR, PCDH7, MED27, JADE3, ZZZ3, HIF3A, RAX, CA5A,
SRD5A3, ELL, PTPRK, MAX, ZNF345, RPL10, SPAG8, IFT81, LOC100131510, MOGS, CLEC16A, CDKL2, PSMA3, CXCL9, CCDC106, CRYBB2P1, ANKRD26, CTRB2, ZBTB17, TAAR5, ZNHIT1, RNPS1, KCNA4, KCNJ13, BHMT2,
IK, BLZF1, MVD, UBR2, USO1, H2BC4, CPA2, VARS1, MYO5A, TRMU, SH3GLB2, COQ3, ERH, ASF1A, PRORP, OVOL2, CYCS, UPK1A, ASGR1, RSU1, PCCA, PRDM5, AKAP13, CDH6, ZNF292,
HPSE2, STAM2, OR12D2, HLA-DOB, SERPINB8, PLEKHS1, SLC30A10, TBCE, ABO, MNAT1, NOCT, ARHGDIA, ZMYM1, GPR6, TAS2R10, TNFRSF10C, MTERF1, P4HA1, DOP1A, ZNF184, SCFD1, ADAP2, PARP3, FKBP8, SIGLEC9,
MATN1, IFT74, YIF1A, ERGIC2, ZNF710, SIGMAR1, CALM2, JAG1, OR7E36P, PEX14, EOGT, PNPLA3, SLC16A3, FCN2, ZNF205, RTEL1, LRRC49, MARCHF5, TXNL4A, RGS12, SLC26A1, POFUT2, CTSV, LGI1, MPP1,
TRIOBP, TLR4, LILRA4, PPP2R2B, SPP1, DIAPH1, PNO1, MED6, GGA2, PTH2R, ALKBH1, TUBA8, PSMB10, TRAF6, HOOK1, FDFT1, SSX1, PDCD11, TRAF3IP3, ANGPT1, CYP2B6, MARK4, H4C6, TAS2R14, MEAK7,
CCR3, TIA1, MTREX, DDOST, MVP, SHOX, GAR1, KATNIP, SEC24D, DMD, MECOM, NDUFAF5, NECAB3, DHODH, PTPN1, DNAJC6, LOC100130741, P2RX3, S1PR5, MDH1, RPAP1, LOC100287483, PCID2, PAFAH1B1, GEM,
ZCWPW1, SCAND2P, HSPA4L, NACA, TBC1D19, OSBPL2, INHBE, RNF39, NPHP1, AGA, SCGB1A1, KIAA0509, IL5RA, ANTXR1, DGKI, CHMP1B, MYNN, E2F2, VPS16, ST3GAL6, SUPT5H, PRKAG2, CACNA1B, PLCB1, ODR4,
DGCR11, ZSCAN2, CYP2U1, XCL1, SUSD5, SIRT4, PXN, GFER, RREB1, OSER1, RPGRIP1L, SLC22A7, COL19A1, PCDHA9, NBN, ZNF682, IL36RN, NEBL, ARNT, MMP24, LIN37, GRN, UGT2B4, TLX1, TIMM23

Down-regulated or lower (300):
CTAGE11P, SARS2, CCT8L2, ZIC4, SNED1, SHCBP1L, NOP16, USP33, TTN, ACTL7B, TYRO3, JAK1, LRIF1, NRBP1, POLD2, KCNJ14, PPP1R3A, ESR1, DLAT, ACE2, ZNF324, MSH4, S100A13, GIPR, RNF17,
ACSL6, ADAM18, ABCC2, SOX1, KRT33B, TRIM14, RFX7, RPS20, MYO1F, RPL32, GTF2F1, FBRS, PAX3, POLR2I, IGHG1, MDFI, SLC18A1, FKRP, ZNF142, RGS6, JPH2, RLBP1, CBLN1, TAS2R9, TNP2,
ELSPBP1, KCND1, CD164, DENND2D, ANKS1B, CCNB1, DPF3, FAM162A, RPS4X, CLEC4M, DLD, PAEP, HIC1, ABCG2, ZBTB43, PPY2P, GPR135, ABHD10, GFOD1, PRM1, SSTR5, ADGRG6, CYTH3, BTD, NUDT9,
NUP88, TSBP1, TRAPPC2L, PSMB6, ARFGEF2, MORF4L2, RAD51, GCM2, CYB561, PJA1, PRKCSH, SPINK2, HSD11B2, SMPDL3B, LOC100507619, SIRAL2, GLO1, SCN1A, HIGD1A, CXCR3, CCAR2, UBE2A, E2F8, ANKRD34C, KIR3DX1,
SPO11, THOC2, SLFN12, PRPS1L1, SELENOT, SPATA6L, PLPP3, TOP3A, REPS2, ARHGAP1, RRN3P1, EIF5, SLC66A3, RGS11, NRXN1, GAPDH, ZNF606, GRIN2D, GMPS, WSCD2, AP2B1, CDK13, MYL12B, LFNG, NSD1,
CUL4B, ABCC8, NR2C2, GRIK1, FGF22, ASB4, MDM2, KAT8, NTS, NUP50, SPI1, RPL10L, RGSL1, TPT1, ERLIN2, PIH1D1, MTMR7, PPP3CA, PSMG2, GSTCD, FLJ20712, PRMT2, KRT36, LLPH, HNF1A,
SPR, MYO16, ABHD18, ADGB, RXFP3, PAPSS1, PTGDR, CABP5, MRPL41, ADAMTS7, ACTL7A, GIT2, PIN4, ZNF205-AS1, NFKB1, TNFAIP2, FAM90A1, CCDC86, MEX3C, CCIN, F2RL1, KCNH1, BCKDK, ZFR2, GPR31,
DPY19L1, RPL7A, BRDT, CHRNA6, CD3G, RPS13, P2RY6, NYNRIN, KIAA1661, ZNF174, BRF1, SCIN, RNF113A, CLEC1B, STAT1, CERT1, RAD50, TNFSF11, PTTG2, FLJ11710, GPR68, DELEC1, ACTB, JUN, GRK4,
AREL1, FOXD3, DEPP1, TRPA1, OR5I1, KMT2A, CENPO, RUNX2, LBX1, WASHC5, MLX, RPS28, AAK1, GLP2R, SNTB2, PPP1R2C, FHL5, FIP1L1, AKAP4, TBX3, SIGLEC15, MTHFR, CDC42EP2, NR1I3, H2BC13,
OPRD1, TM2D3, DRG2, COX5A, CST8, IMPDH1, RPL13, DHX9, PGLYRP1, SUMO1, PRKACG, NTN3, PPP1R3D, MSX2, FDXR, H4C7, AFF1, GPR176, SEC14L4, BMP8A, HSPA1L, JAK3, ZNF442, DIAPH2-AS1, LMF1,
DCUN1D4, LAS1L, DGCR6L, EFCAB14, ZNF41, NDUFB2, ABI2, AMELY, CORO7, RAVER2, ACTR1B, PPP2R5E, ZPR1P1, WASHC3, IL23A, POM121L2, ATOH1, VCX2, ZNHIT3, RPS15A, SLC52A1, IL12B, RBMXL2, TMEM183A, LHX5,
RCHY1, ARPC1A, C7, FGFBP1, AGRP, CSTF2T, RPS24, ARHGEF28, SLC39A1, MAP7D3, RPS10, NPDC1, ZNF771, NIPAL3, EIF2B5, TAP2, RAB7A, FAM168A, SLC5A5, FNDC8, BUB1, TNIP1, ACYP1, ZNF202, C6orf62

Gene list: GPR112 knockdown 96h HT29
